Set: BRD-K06593056_-666_HA1E_24.0_h_20.0_um
Species: Homo sapiens
Database: Harmonizome dataset LINCS L1000 CMAP Signatures of Differentially Expressed Genes for Small Molecules
Set type: small molecule perturbation
Association: gene-small molecule associations by differential expression of gene following small molecule perturbation
Measurement: gene expression by L1000 assay

Increased expression (91):
IGHD, CD55, SPRY1, GARS1, PIK3CA, DENND1B, SH2B3, TRBC1, EPRS1, IARS1, SAT1, MCUB, AARS1, CTH, MUC5B, SLC1A4, PYCR1, HSPA1A, TSC22D3, GNG11, CBS, MTHFD2, MOCOS, HSPA9, RPS4Y1,
SHMT2, CEBPB, CDKN1A, PSAT1, HERPUD1, DUSP5, SARS1, RPS6KA2, TXNRD1, MMP9, DUSP6, MYH11, MARS1, CA2, NELL2, GALNT12, NDRG2, A2M, IFRD1, SLC39A8, RTN1, GADD45A, GSDME, IGHM, MME,
ARHGEF2, PRNP, RGS1, LY96, TGFA, NT5E, SLC7A11, CYBB, ITK, FCGBP, ATP2A2, GK, 1060P11.3, LIMCH1, PDGFA, CARS1, TRIB3, CCND2, RFTN1, PHGDH, AMIGO2, TBX2, GDF15, HECA, DUSP4,
PCK2, YARS1, ETV5, CSGALNACT2, SLC38A2, DDIT3, RGS10, NARS1, PMAIP1, ASNS, ADGRG6, SLC7A5, GLRX, XPOT, WARS1, BID

Decreased expression (93):
- SPOCK1 (SPARC (osteonectin), cwcv and kazal like domains proteoglycan 1)
- CD24 (CD24 molecule)
- PGK1 (phosphoglycerate kinase 1)
- NREP (neuronal regeneration related protein)
- ERAP2 (endoplasmic reticulum aminopeptidase 2)
- ATP6V0E1 (ATPase H+ transporting V0 subunit e1)
- PLIN2 (perilipin 2)
- GJA1 (gap junction protein alpha 1)
- EPHB2 (EPH receptor B2)
- CDKN1C (cyclin dependent kinase inhibitor 1C)
- SCAND1 (SCAN domain containing 1)
- JPT1 (Jupiter microtubule associated homolog 1)
- BNIP3 (BCL2 interacting protein 3)
- IFIT1 (interferon induced protein with tetratricopeptide repeats 1)
- SQLE (squalene epoxidase)
- NNMT (nicotinamide N-methyltransferase)
- GSTA4 (glutathione S-transferase alpha 4)
- MLEC (malectin)
- FKBP14 (FKBP prolyl isomerase 14)
- HILPDA (hypoxia inducible lipid droplet associated)
- BNC2 (basonuclin zinc finger protein 2)
- DDX39A (DExD-box helicase 39A)
- SORD (sorbitol dehydrogenase)
- GUCY1A1 (guanylate cyclase 1 soluble subunit alpha 1)
- PLA2G15 (phospholipase A2 group XV)
- CD58 (CD58 molecule)
- CCL2 (C-C motif chemokine ligand 2)
- ENC1 (ectodermal-neural cortex 1)
- SGCB (sarcoglycan beta)
- HMGCS1 (3-hydroxy-3-methylglutaryl-CoA synthase 1)
- ABHD2 (abhydrolase domain containing 2, acylglycerol lipase)
- KDM4B (lysine demethylase 4B)
- ACKR3 (atypical chemokine receptor 3)
- IGFBP3 (insulin like growth factor binding protein 3)
- TENT5A (terminal nucleotidyltransferase 5A)
- NHERF1 (NHERF family PDZ scaffold protein 1)
- GGH (gamma-glutamyl hydrolase)
- NPR3 (natriuretic peptide receptor 3)
- IDH2 (isocitrate dehydrogenase (NADP(+)) 2)
- MFAP2 (microfibril associated protein 2)
- H2BC5 (H2B clustered histone 5)
- HMGCR (3-hydroxy-3-methylglutaryl-CoA reductase)
- ALDOC (aldolase, fructose-bisphosphate C)
- SLC2A1 (solute carrier family 2 member 1)
- MARCKSL1 (MARCKS like 1)
- INSIG1 (insulin induced gene 1)
- EFNB2 (ephrin B2)
- CFI (complement factor I)
- MYBPC1 (myosin binding protein C1)
- SPRR1A (small proline rich protein 1A)
- CRIP1 (cysteine rich protein 1)
- SOX4 (SRY-box transcription factor 4)
- TMEM14A (transmembrane protein 14A)
- HSD17B11 (hydroxysteroid 17-beta dehydrogenase 11)
- DCK (deoxycytidine kinase)
- ZMIZ1 (zinc finger MIZ-type containing 1)
- CTSV (cathepsin V)
- SLC25A14 (solute carrier family 25 member 14)
- LAGE3 (L antigen family member 3)
- PEG10 (paternally expressed 10)
- HOXA5 (homeobox A5)
- PDLIM1 (PDZ and LIM domain 1)
- CAVIN3 (caveolae associated protein 3)
- S100A10 (S100 calcium binding protein A10)
- LAPTM4B (lysosomal protein transmembrane 4 beta)
- ADD3 (adducin 3)
- CA9 (carbonic anhydrase 9)
- PRSS23 (serine protease 23)
- COL5A1 (collagen type V alpha 1 chain)
- EFEMP1 (EGF-like fibulin extracellular matrix protein 1)
- EGLN3 (egl-9 family hypoxia inducible factor 3)
- PKIA (cAMP-dependent protein kinase inhibitor alpha)
- CDC42 (cell division cycle 42)
- PLAGL1 (PLAG1 like zinc finger 1)
- ENPP2 (ectonucleotide pyrophosphatase/phosphodiesterase 2)
- ALDOA (aldolase, fructose-bisphosphate A)
- CETN2 (centrin 2)
- IDI1 (isopentenyl-diphosphate delta isomerase 1)
- LYPD1 (LY6/PLAUR domain containing 1)
- RPL37A (ribosomal protein L37a)
- IFI27 (interferon alpha inducible protein 27)
- RBP1 (retinol binding protein 1)
- GPX3 (glutathione peroxidase 3)
- ANXA3 (annexin A3)
- SELENOP (selenoprotein P)
- TMEM164 (transmembrane protein 164)
- H3-3B (H3.3 histone B)
- SFN (stratifin)
- SLC15A2 (solute carrier family 15 member 2)
- LOX (lysyl oxidase)
- KLF10 (KLF transcription factor 10)
- LIPA (lipase A, lysosomal acid type)
- P4HA2 (prolyl 4-hydroxylase subunit alpha 2)
